Organism: Homo sapiens
Source: Harmonizome dataset LINCS L1000 CMAP CRISPR Knockout Consensus Signatures
Set type: gene perturbation
Association: gene-gene associations by differential expression of gene A following perturbation of gene B
Measurement: gene expression by L1000 assay

Increased expression (250):
DEFB1, MT1X, MT1E, LAMP3, EIF1AY, LCN2, ASS1, ADIRF, PDZK1IP1, SSBP2, RPS4Y1, MT1HL1, MT1G, MT1H, CD40, MAL, ANPEP, MME, DEPP1, MT1F, IFI27, S100A9, TUBB2A, XPO7, CXCL1,
GPR137B, RGCC, H2AC6, MT2A, H2BC5, CHST15, BIRC3, C1orf54, ICAM2, RBM34, AQP3, CCL20, IL15, G0S2, WDR7, FSCN1, AOC1, ATF3, NPTX2, KLK10, BBOX1, PAPSS2, PLBD1, MX1, ACP5,
PI3, CLDN10, NEBL, CDK14, UCHL1, TP53I3, UPP1, FXYD2, TRIB2, PTHLH, CXCL6, SELL, THBD, DAXX, PUF60, TADA2A, MDK, CSTA, CYP4B1, TNIP1, SUPV3L1, SLC4A4, KDM5D, HTRA1, ASAP2,
SYNPO, ALCAM, PITX3, IL7R, ST6GAL1, RNF167, RCAN1, THY1, DIPK1A, SARS1, CAST, KRT14, HMGA1, GATM, IFI6, RRAGD, GSTP1, TRIM29, CAV2, GNAI1, ACKR3, LGALS3BP, SP110, FIS1, RRAD,
ALDOB, AOX1, SPRED2, PPDPF, BPGM, CD38, CXCL8, TMEM140, AHNAK2, ANXA1, CFB, C5AR1, DOK5, SLC7A7, ATP6V1D, HSD11B2, SLPI, LAMC2, FGFR3, TUBB2B, CXCL5, S100A8, ZNF586, ZBED2, MARCHF8,
BCL2A1, COX7A1, SLC22A4, YPEL5, AK4, PTEN, IRF9, SLC4A1, SRGN, GPRC5A, CSRP2, CES1, DHRS9, CX3CL1, DNMT3A, UROD, NOTCH3, SLAMF7, MVP, CALB1, JPT2, RHCG, UMOD, IL2RG, NEFH,
EIF6, MT1M, ABLIM1, CCL22, HYAL1, DDX3Y, CD74, BST2, BCL3, EIF5A, BAMBI, ARMCX1, CRELD2, RIPK2, MCOLN1, ACOT7, NCF2, RNF187, S100A12, CRABP1, SMAD3, C7, CA12, SLC15A3, TRIP6,
CEP15, CAPG, PBX3, SERPINB9, TNFAIP8, ZSCAN18, RARRES2, DDX11, IFIT3, PDLIM4, DPYS, P3H2, RAB21, KCNJ15, FECH, LBH, UBE2L6, HSPA12A, SELE, COLEC11, NT5E, IGFBP4, CDH6, CD93, AQP1,
PCOLCE2, CFDP1, VWA5A, PDZD2, GSDME, MBOAT2, ALPL, JPT1, RAPGEF2, NSG1, GPX7, VNN2, TRIM8, OPTN, KRT17, BIK, TNS1, VCAM1, MMD, MSN, HILPDA, ANK2, ZNF423, IL1R1, CLTB,
GRN, IMPDH2, MARCHF2, SLC2A1, BBLN, RHOF, TNFAIP3, TRIM22, PLAUR, RELB, TAPBP, BLNK, KCNJ16, ROBO1, CRYAB, CEBPD, STON1, BTG3, KIFAP3, SERPINE2, WARS1, SLC3A1, MMP10, TNFAIP2, HMGCS1

Decreased expression (249):
MAP7, PCP4, GNAS, AGR2, HS2ST1, XIC, TENT5A, DSP, GRIA2, TPD52L1, PHACTR2, CLEC2B, AMDHD2, LUM, KIF5B, PMP22, TPSAB1, APOD, TMEM158, RPS6KA5, REV3L, LOXL1, HERPUD1, ESR1, PDLIM3,
BCHE, ITM2A, GOLGA8A, COL4A5, SLC26A2, MERTK, MAN2A1, EPCAM, ZBTB35, DES, COL15A1, TESC, ANKRD10, POSTN, NRGN, TIMP3, LMO3, CKS2, RAD23B, TSPAN13, KIF14, PERP, REEP1, TFF3, NDUFB6,
PCSK1, PAXIP1, THAP12, TYMS, KANK1, ST3GAL5, PURA, PRKCB, PNN, MSX1, ENPP1, HPGD, HNRNPA3, LGR5, SPTSSA, PDZRN3, DYNLL1, PCLAF, CDS1, CEL, SCD5, FUT9, INPP5A, SFTPA2, FUBP1,
SRSF7, RAMP1, NBPF10, SNAP25, MLXIP, SRSF1, CDK2AP1, HSD17B2, MAD2L1, CXADR, ZMIZ1, SCGB1D2, RBBP7, EIF1AX, RUFY3, LEF1, PAX6, BTBD3, PTP4A3, FOXF2, SFTPB, DKFZP586I1420, CHKA, NPM3, PRELID3B,
MYO6, LONP2, FAM120A, CCND2, TRMT11, SMC1A, MB, CHPT1, CLDN4, CD163, EFR3A, EMID1, SERPINF1, NEAT1, TBX3, AGAP1, CACNB2, NPTN, HNRNPR, PIK3R1, HS3ST1, UGT2B17, DACH1, IGHMBP2, ZDHHC11,
RAD21, TLE2, ELP1, SERPINA3, ARL6IP5, CACNA1D, SRSF10, SLC27A2, CPB1, CACNA1A, NFATC3, STAP2, ATAD2, RAB25, HOPX, FARP1, MEIS2, SYT1, CA3, CD99, APOA2, DPP8, SPARCL1, TMEM70, TIA1,
CDC25B, MOB4, RAP1A, GTF2A2, ABHD3, MMP11, CCP110, GPM6A, MFAP4, PLXNC1, ATP8A1, SVIL, NELFCD, SLC39A6, SEMA6A, CTNND2, DMD, CLDN3, SPINK2, DPM3, ACSL5, PTCH1, MGST2, NSUN6, PAXBP1,
SCARB2, THOC2, ASPN, GNA11, GFAP, MACROH2A1, ATP2A2, SCAF4, EDRF1, RBFOX1, NNT, SSX1, CCNL2, IGF2BP3, PMS1, VPS13A, YES1, DSTN, RSRP1, USP7, HEBP2, EZH2, SRSF11, TNNI2, ARPP19,
SLC38A1, CAVIN2, PNISR, PLEKHB1, MICAL2, RANBP2, UTRN, APOBEC3B, AHSG, SKIC2, CALD1, NOTCH2NLA, P4HB, CADM1, SLC16A6, TVP23B, CD46, OTUD3, GPR37, PAQR6, NPTX1, MYL2, GRK2, ACTA1, TCERG1,
SNX1, UBE2E1, MTA1, RRAGA, SYCP2, FANCL, ZC3H11A, VPS13C, PPP3CA, SCAF11, SMC2, APOA1, RHOA, ACTG2, MTCL1, ARL5A, WIF1, CYTL1, E2F8, MBL2, MAP3K5, INSIG1, EML3, PHYH

Set: RGS16
regulator of G-protein signaling 16. The protein encoded by this gene belongs to the 'regulator of G protein signaling' family. It inhibits signal transduction by increasing the GTPase activity of G protein alpha subunits. It also may play a role in regulating the kinetics of signaling in the phototransduction cascade. [provided by RefSeq, Jul 2008] (NCBI Entrez Gene Database, 6004)
Link: https://ncbi.nlm.nih.gov/gene/6004
